Organism: Homo sapiens
Source: Enrichr library LINCS L1000 Chem Pert
Set type: genes differentially expressed after treatment with a drug or compound
Resource: https://clue.io/

Up-regulated or higher (122):
- AASS (aminoadipate-semialdehyde synthase)
- ABCD3 (ATP binding cassette subfamily D member 3)
- ADH5 (alcohol dehydrogenase 5 (class III), chi polypeptide)
- APC (APC regulator of Wnt signaling pathway)
- AQP1 (aquaporin 1 (Colton blood group))
- ARF6 (ARF GTPase 6)
- ARHGAP33 (Rho GTPase activating protein 33)
- ARHGAP35 (Rho GTPase activating protein 35)
- ASMTL (acetylserotonin O-methyltransferase like)
- BATF (basic leucine zipper ATF-like transcription factor)
- BCLAF1 (BCL2 associated transcription factor 1)
- BMP7 (bone morphogenetic protein 7)
- BSPRY (B-box and SPRY domain containing)
- BTNL2 (butyrophilin like 2)
- CALCRL (calcitonin receptor like receptor)
- CAPRIN1 (cell cycle associated protein 1)
- CD40 (CD40 molecule)
- CD44 (CD44 molecule (IN blood group))
- CDC42 (cell division cycle 42)
- CDC45 (cell division cycle 45)
- CDKN2D (cyclin dependent kinase inhibitor 2D)
- CDV3 (CDV3 homolog)
- CHD8 (chromodomain helicase DNA binding protein 8)
- COPZ2 (coat protein complex I subunit zeta 2)
- CRBN (cereblon)
- CYLD (CYLD lysine 63 deubiquitinase)
- DDX4 (DEAD-box helicase 4)
- DGCR11 (DiGeorge syndrome critical region gene 11)
- DICER1 (dicer 1, ribonuclease III)
- DPYSL3 (dihydropyrimidinase like 3)
- DTL (denticleless E3 ubiquitin protein ligase adapter)
- EDA (ectodysplasin A)
- EDA2R (ectodysplasin A2 receptor)
- EPS8 (EGFR pathway substrate 8, signaling adaptor)
- FAIM (Fas apoptotic inhibitory molecule)
- FKBP1A (FKBP prolyl isomerase 1A)
- GLP2R (glucagon like peptide 2 receptor)
- GPR22 (G protein-coupled receptor 22)
- GTPBP1 (GTP binding protein 1)
- GYS1 (glycogen synthase 1)
- HEMK1 (HemK methyltransferase 1, mitochondrial release factors N(5)-glutamine)
- HERC4 (HECT and RLD domain containing E3 ubiquitin protein ligase 4)
- HLF (HLF transcription factor, PAR bZIP family member)
- HLTF (helicase like transcription factor)
- HOMER2 (homer scaffold protein 2)
- HSP90B1 (heat shock protein 90 beta family member 1)
- HSPA13 (heat shock protein family A (Hsp70) member 13)
- HSPH1 (heat shock protein family H (Hsp110) member 1)
- IFI44L (interferon induced protein 44 like)
- IFNGR1 (interferon gamma receptor 1)
- IGHM (immunoglobulin heavy constant mu)
- IL27RA (interleukin 27 receptor subunit alpha)
- ITGB3 (integrin subunit beta 3)
- ITSN1 (intersectin 1)
- KBTBD11 (kelch repeat and BTB domain containing 11)
- KCNK7 (potassium two pore domain channel subfamily K member 7)
- KERA (keratocan)
- KIF14 (kinesin family member 14)
- KIF18B (kinesin family member 18B)
- KLHL21 (kelch like family member 21)
- LAP3 (leucine aminopeptidase 3)
- MELK (maternal embryonic leucine zipper kinase)
- MPC2 (mitochondrial pyruvate carrier 2)
- NPBWR2 (neuropeptides B and W receptor 2)
- NPHP4 (nephrocystin 4)
- NPM1 (nucleophosmin 1)
- NPR2 (natriuretic peptide receptor 2)
- NPR3 (natriuretic peptide receptor 3)
- NQO2 (N-ribosyldihydronicotinamide:quinone dehydrogenase 2)
- NR2F6 (nuclear receptor subfamily 2 group F member 6)
- NREP (neuronal regeneration related protein)
- NRG1 (neuregulin 1)
- NRP2 (neuropilin 2)
- PCDH1 (protocadherin 1)
- PGRMC1 (progesterone receptor membrane component 1)
- PHGDH (phosphoglycerate dehydrogenase)
- PLXDC1 (plexin domain containing 1)
- PLXNA1 (plexin A1)
- PMP22 (peripheral myelin protein 22)
- PNLIPRP2 (pancreatic lipase related protein 2 (gene/pseudogene))
- PODXL (podocalyxin like)
- POLG2 (DNA polymerase gamma 2, accessory subunit)
- POU5F1P4 (POU class 5 homeobox 1 pseudogene 4)
- PROM1 (prominin 1)
- PRX (periaxin)
- PTK2B (protein tyrosine kinase 2 beta)
- PTMA (prothymosin alpha)
- RARB (retinoic acid receptor beta)
- RFPL2 (ret finger protein like 2)
- RFX1 (regulatory factor X1)
- RHO (rhodopsin)
- RIMS2 (regulating synaptic membrane exocytosis 2)
- RNASEH2A (ribonuclease H2 subunit A)
- RPL18 (ribosomal protein L18)
- SERPINB13 (serpin family B member 13)
- SERPINB3 (serpin family B member 3)
- SLC22A1 (solute carrier family 22 member 1)
- SLC30A10 (solute carrier family 30 member 10)
- SLC38A6 (solute carrier family 38 member 6)
- SLC38A7 (solute carrier family 38 member 7)
- SLC3A2 (solute carrier family 3 member 2)
- SNTB2 (syntrophin beta 2)
- SOX11 (SRY-box transcription factor 11)
- SPINK2 (serine peptidase inhibitor Kazal type 2)
- SPPL2B (signal peptide peptidase like 2B)
- SQLE (squalene epoxidase)
- SRPK3 (SRSF protein kinase 3)
- SSTR3 (somatostatin receptor 3)
- ST3GAL6 (ST3 beta-galactoside alpha-2,3-sialyltransferase 6)
- SUB1 (SUB1 regulator of transcription)
- SYNGR3 (synaptogyrin 3)
- SYNRG (synergin gamma)
- TADA3 (transcriptional adaptor 3)
- TFPI (tissue factor pathway inhibitor)
- TNK2 (tyrosine kinase non receptor 2)
- TOX4 (TOX high mobility group box family member 4)
- TRPM3 (transient receptor potential cation channel subfamily M member 3)
- UBE2C (ubiquitin conjugating enzyme E2 C)
- UBQLN2 (ubiquilin 2)
- UTP14A (UTP14A small subunit processome component)
- ZNF586 (zinc finger protein 586)
- ZWILCH (zwilch kinetochore protein)

Down-regulated or lower (40):
- AAK1 (AP2 associated kinase 1)
- AICDA (activation induced cytidine deaminase)
- AK2 (adenylate kinase 2)
- ALDH7A1 (aldehyde dehydrogenase 7 family member A1)
- ARID5B (AT-rich interaction domain 5B)
- ASS1 (argininosuccinate synthase 1)
- ATXN2L (ataxin 2 like)
- BLNK (B cell linker)
- BLOC1S1 (biogenesis of lysosomal organelles complex 1 subunit 1)
- BPIFA1 (BPI fold containing family A member 1)
- C5orf22 (chromosome 5 open reading frame 22)
- CDC25A (cell division cycle 25A)
- CEP350 (centrosomal protein 350)
- CLN5 (CLN5 lysosomal BMP synthase)
- COPB2 (coat protein complex I subunit beta 2)
- DKK3 (dickkopf Wnt signaling pathway inhibitor 3)
- EGFR (epidermal growth factor receptor)
- ERN1 (endoplasmic reticulum to nucleus signaling 1)
- EXOSC5 (exosome component 5)
- FERMT2 (FERM domain containing kindlin 2)
- GDPD5 (glycerophosphodiester phosphodiesterase domain containing 5)
- GNPAT (glyceronephosphate O-acyltransferase)
- GP2 (glycoprotein 2)
- GPRASP3 (G protein-coupled receptor associated sorting protein family member 3)
- GRB10 (growth factor receptor bound protein 10)
- GRIN1 (glutamate ionotropic receptor NMDA type subunit 1)
- GUK1 (guanylate kinase 1)
- HAND2 (heart and neural crest derivatives expressed 2)
- HESX1 (HESX homeobox 1)
- LBR (lamin B receptor)
- METRN (meteorin, glial cell differentiation regulator)
- MPC1 (mitochondrial pyruvate carrier 1)
- MYBL2 (MYB proto-oncogene like 2)
- NGRN (neugrin, neurite outgrowth associated)
- PRKCD (protein kinase C delta)
- SCP2 (sterol carrier protein 2)
- STAT5B (signal transducer and activator of transcription 5B)
- TALDO1 (transaldolase 1)
- TMCO1 (transmembrane and coiled-coil domains 1)
- TOR1A (torsin family 1 member A)

Gene set: CPC006 CORL23 6H-mw-ras12-10.0
